# LJP009 A375 24H-BI-2536-10

Organism: Homo sapiens
Source: Enrichr library LINCS L1000 Chem Pert
Set type: genes differentially expressed after treatment with a drug or compound
Resource: https://clue.io/

Up-regulated or higher (113):
- ACACA (acetyl-CoA carboxylase alpha)
- ACLY (ATP citrate lyase)
- ADGRE5 (adhesion G protein-coupled receptor E5)
- ALDOC (aldolase, fructose-bisphosphate C)
- ARMCX2 (armadillo repeat containing X-linked 2)
- ASMTL (acetylserotonin O-methyltransferase like)
- ASPH (aspartate beta-hydroxylase)
- ASS1 (argininosuccinate synthase 1)
- ATP2A3 (ATPase sarcoplasmic/endoplasmic reticulum Ca2+ transporting 3)
- BZW2 (basic leucine zipper and W2 domains 2)
- C14orf132 (chromosome 14 open reading frame 132)
- C1QA (complement C1q A chain)
- CAPG (capping actin protein, gelsolin like)
- CD55 (CD55 molecule (Cromer blood group))
- CDKN1C (cyclin dependent kinase inhibitor 1C)
- CELF2 (CUGBP Elav-like family member 2)
- CEMIP2 (cell migration inducing hyaluronidase 2)
- CFB (complement factor B)
- CHPT1 (choline phosphotransferase 1)
- COXFA4L2 (cytochrome c oxidase hypoxia associated subunit FA4L2)
- CPS1 (carbamoyl-phosphate synthase 1)
- CYBA (cytochrome b-245 alpha chain)
- CYFIP2 (cytoplasmic FMR1 interacting protein 2)
- CYP51A1 (cytochrome P450 family 51 subfamily A member 1)
- DDX17 (DEAD-box helicase 17)
- DHCR24 (24-dehydrocholesterol reductase)
- DHCR7 (7-dehydrocholesterol reductase)
- DUSP4 (dual specificity phosphatase 4)
- EBP (EBP cholestenol delta-isomerase)
- EDNRB (endothelin receptor type B)
- ELOVL6 (ELOVL fatty acid elongase 6)
- ENO2 (enolase 2)
- EPB41L3 (erythrocyte membrane protein band 4.1 like 3)
- ERG28 (ergosterol biosynthesis 28 homolog)
- FADS1 (fatty acid desaturase 1)
- FASN (fatty acid synthase)
- FCGBP (Fc gamma binding protein)
- FDPS (farnesyl diphosphate synthase)
- GALC (galactosylceramidase)
- GOLGA8B (golgin A8 family member B)
- GOLPH3 (golgi phosphoprotein 3)
- GPRC5A (G protein-coupled receptor class C group 5 member A)
- GPX2 (glutathione peroxidase 2)
- GREB1 (growth regulating estrogen receptor binding 1)
- HMGCR (3-hydroxy-3-methylglutaryl-CoA reductase)
- HMGCS1 (3-hydroxy-3-methylglutaryl-CoA synthase 1)
- HSD17B7 (hydroxysteroid 17-beta dehydrogenase 7)
- HSPA2 (heat shock protein family A (Hsp70) member 2)
- IDI1 (isopentenyl-diphosphate delta isomerase 1)
- IFITM2 (interferon induced transmembrane protein 2)
- IGF2BP3 (insulin like growth factor 2 mRNA binding protein 3)
- IGFBP3 (insulin like growth factor binding protein 3)
- INPP4B (inositol polyphosphate-4-phosphatase type II B)
- INSIG1 (insulin induced gene 1)
- JUND (JunD proto-oncogene, AP-1 transcription factor subunit)
- LCN2 (lipocalin 2)
- LDLR (low density lipoprotein receptor)
- LOC100272216
- LPCAT1 (lysophosphatidylcholine acyltransferase 1)
- LPIN1 (lipin 1)
- LSS (lanosterol synthase)
- MARCHF6 (membrane associated ring-CH-type finger 6)
- MARCKSL1 (MARCKS like 1)
- ME1 (malic enzyme 1)
- MEIS1 (Meis homeobox 1)
- MINDY1 (MINDY lysine 48 deubiquitinase 1)
- MRPS30 (mitochondrial ribosomal protein S30)
- MSMO1 (methylsterol monooxygenase 1)
- MVP (major vault protein)
- MXI1 (MAX interactor 1, dimerization protein)
- NRIP1 (nuclear receptor interacting protein 1)
- NSDHL (NAD(P) dependent 3-beta-hydroxysteroid dehydrogenase NSDHL)
- NUPR1 (nuclear protein 1, transcriptional regulator)
- ORAI3 (ORAI calcium release-activated calcium modulator 3)
- PAIP1 (poly(A) binding protein interacting protein 1)
- PANK3 (pantothenate kinase 3)
- PTN (pleiotrophin)
- QPCT (glutaminyl-peptide cyclotransferase)
- QPRT (quinolinate phosphoribosyltransferase)
- RAB5B (RAB5B, member RAS oncogene family)
- RETREG1 (reticulophagy regulator 1)
- RHOV (ras homolog family member V)
- RNASET2 (ribonuclease T2)
- RNMT (RNA guanine-7 methyltransferase)
- SC5D (sterol-C5-desaturase)
- SCARB1 (scavenger receptor class B member 1)
- SCCPDH (saccharopine dehydrogenase (putative))
- SCD (stearoyl-CoA desaturase)
- SDC3 (syndecan 3)
- SDCBP (syndecan binding protein)
- SELENOP (selenoprotein P)
- SLC16A6 (solute carrier family 16 member 6)
- SLC1A4 (solute carrier family 1 member 4)
- SLC67A1 (solute carrier family 67 member 1)
- SORD (sorbitol dehydrogenase)
- SQLE (squalene epoxidase)
- SQSTM1 (sequestosome 1)
- SREBF2 (sterol regulatory element binding transcription factor 2)
- STC1 (stanniocalcin 1)
- STK26 (serine/threonine kinase 26)
- SYBU (syntabulin)
- TCN1 (transcobalamin 1)
- TFF1 (trefoil factor 1)
- TPD52 (tumor protein D52)
- TPP1 (tripeptidyl peptidase 1)
- TRIB2 (tribbles pseudokinase 2)
- TSPAN13 (tetraspanin 13)
- UCP2 (uncoupling protein 2)
- VAT1 (vesicle amine transport 1)
- WDTC1 (WD and tetratricopeptide repeats 1)
- WFDC1 (WAP four-disulfide core domain 1)
- WFDC2 (WAP four-disulfide core domain 2)
- XIST (X inactive specific transcript)

Down-regulated or lower (76):
CKS1B CD52 TPM1 DNAJA3 IGFBP7 DUSP2 CALM3 FGFR1 AMIGO2 DKK3 TOP2A FABP4 CD69 PTX3 PCLAF LOXL2 RACGAP1 PRKCH GJA1 BIRC5 GTSE1 STMN1 EREG S100A9 SORL1
MYBPC1 CDC42 KIF20A DLC1 ZMYM2 ZWILCH EFEMP1 TUBG1 COL5A2 NRGN SLC26A2 EGFR KRT7 DSP PLPBP CENPF TPX2 KRT23 MYBL2 PRKACB YKT6 PLS3 S100A2 MICAL2 LHX2
RAD51C CD9 LMO4 SLC38A2 ACTN1 MT1M MYBL1 PDGFC UBE2C S100A8 IARS2 SEMA3C PCK1 MT1F AREG FCER1A GINS1 HOPX FHL1 TACSTD2 PLK1 CRLF1 FSCN1 TUBB6 LMO2
DEK
